Set: CPC004 PC3 24H-piplartine-10.0
Species: Homo sapiens
Database: Enrichr library LINCS L1000 Chem Pert
Set type: genes differentially expressed after treatment with a drug or compound
Resource: https://clue.io/

Up-regulated or higher (117):
AASS, ABCD3, ACKR1, ADAM17, ADH5, ANKRD2, ANO10, AP2S1, APBB2, APOE, ARHGAP33, ARHGAP35, ARL6IP1, ATP2B3, ATP6V0A1, AURKA, BTF3P11, C1QA, C1QB, C5, CAST, CCKBR, CCNA2, CCND2, CD44,
CD93, CLEC16A, CNOT1, COPZ1, COPZ2, DICER1, EDA2R, EN1, EPHX2, ESR1, FOXC2, GPR22, GTF2E2, HEMK1, HNF4G, HOMER2, HSP90B1, HSPA1L, HSPH1, IDH3B, IER3, IFNA14, IGF2R, IGHM, IL27RA,
ITCH, ITM2B, KCNA3, KIAA0319, KIF18B, LAP3, LONP2, LRTM1, LSM14A, MELK, NABP1, NOLC1, NOX4, NPEPL1, NPHP4, NPTN, NPTX1, NPY, NQO2, ODR4, P4HA2, PAGR1, PKLR, PLSCR2, PLXDC1,
PLXNA1, PPCDC, PPP1R14B, PRKCI, PRKX, PRPSAP2, PRX, PTK2B, PTMA, PTPRF, PTPRJ, RAD50, REEP4, RETREG2, RFPL2, RFX1, RGS5, RPA1, RPL18, RREB1, SERPINB13, SLC27A3, SLC29A1, SLC38A7, SMYD3,
SOD2, SOX11, SPINK2, SRC, SSTR3, TAF1A, TCP10L3, TGFB2, TGM2, THRA, TMEM97, UBE2C, VEGFA, WASHC3, WNT7A, WSB2, ZNF586

Down-regulated or lower (91):
- ALX4 (ALX homeobox 4)
- ELF5 (E74 like ETS transcription factor 5)
- PIK3C3 (phosphatidylinositol 3-kinase catalytic subunit type 3)
- BTG3 (BTG anti-proliferation factor 3)
- CCDC33 (coiled-coil domain containing 33)
- CD47 (CD47 molecule)
- HSP90AA1 (heat shock protein 90 alpha family class A member 1)
- MAMLD1 (mastermind like domain containing 1)
- CCL5 (C-C motif chemokine ligand 5)
- FUT7 (fucosyltransferase 7)
- ELOVL5 (ELOVL fatty acid elongase 5)
- TMCO1 (transmembrane and coiled-coil domains 1)
- MAPKAPK2 (MAPK activated protein kinase 2)
- FANCI (FA complementation group I)
- BIN3-IT1 (BIN3 intronic transcript 1)
- TSR3 (TSR3 ribosome maturation factor)
- DDX3X (DEAD-box helicase 3 X-linked)
- DAZAP1 (DAZ associated protein 1)
- ALX3 (ALX homeobox 3)
- DEPDC5 (DEP domain containing 5, GATOR1 subcomplex subunit)
- RLBP1 (retinaldehyde binding protein 1)
- HIKESHI (heat shock protein nuclear import factor hikeshi)
- DCP1A (decapping mRNA 1A)
- C2CD2 (C2 calcium dependent domain containing 2)
- RECK (reversion inducing cysteine rich protein with kazal motifs)
- COPB2 (coat protein complex I subunit beta 2)
- HCN2 (hyperpolarization activated cyclic nucleotide gated potassium and sodium channel 2)
- DCAF6 (DDB1 and CUL4 associated factor 6)
- LIPA (lipase A, lysosomal acid type)
- MTERF3 (mitochondrial transcription termination factor 3)
- LPGAT1 (lysophosphatidylglycerol acyltransferase 1)
- CNTLN (centlein)
- BHLHE40 (basic helix-loop-helix family member e40)
- ADK (adenosine kinase)
- CLINT1 (clathrin interactor 1)
- STAT5B (signal transducer and activator of transcription 5B)
- ALDH7A1 (aldehyde dehydrogenase 7 family member A1)
- FCER2 (Fc epsilon receptor II)
- CENPS (centromere protein S)
- SLC25A14 (solute carrier family 25 member 14)
- NGRN (neugrin, neurite outgrowth associated)
- HDLBP (high density lipoprotein binding protein)
- CCT8 (chaperonin containing TCP1 subunit 8)
- CCDC22 (CCC complex scaffolding subunit CCDC22)
- HSD17B12 (hydroxysteroid 17-beta dehydrogenase 12)
- NUS1P3 (NUS1 pseudogene 3)
- HAND2 (heart and neural crest derivatives expressed 2)
- CPS1 (carbamoyl-phosphate synthase 1)
- ARTN (artemin)
- FBXW10B (F-box and WD repeat domain containing 10B)
- CCDC40 (coiled-coil domain 40 molecular ruler complex subunit)
- ATG3 (autophagy related 3)
- ELK4 (ETS transcription factor ELK4)
- CHD3 (chromodomain helicase DNA binding protein 3)
- CLDN7 (claudin 7)
- GLUL (glutamate-ammonia ligase)
- FCRL2 (Fc receptor like 2)
- KIF14 (kinesin family member 14)
- AKR1A1 (aldo-keto reductase family 1 member A1)
- ASF1B (anti-silencing function 1B histone chaperone)
- ABCD2 (ATP binding cassette subfamily D member 2)
- DSP (desmoplakin)
- BAHD1 (bromo adjacent homology domain containing 1)
- ATF4 (activating transcription factor 4)
- AKAP1 (A-kinase anchoring protein 1)
- GNAS (GNAS complex locus)
- ARHGAP33 (Rho GTPase activating protein 33)
- SH3BP5 (SH3 domain binding protein 5)
- AIF1 (allograft inflammatory factor 1)
- AZI2 (5-azacytidine induced 2)
- NMT1 (N-myristoyltransferase 1)
- AMACR (alpha-methylacyl-CoA racemase)
- GNPDA1 (glucosamine-6-phosphate deaminase 1)
- CACNB1 (calcium voltage-gated channel auxiliary subunit beta 1)
- CTTN (cortactin)
- EIF6 (eukaryotic translation initiation factor 6)
- ARID3B (AT-rich interaction domain 3B)
- SGCB (sarcoglycan beta)
- TSPAN3 (tetraspanin 3)
- HBB (hemoglobin subunit beta)
- PUM2 (pumilio RNA binding family member 2)
- ARHGEF7 (Rho guanine nucleotide exchange factor 7)
- CMKLR1 (chemerin chemokine-like receptor 1)
- RUVBL1 (RuvB like AAA ATPase 1)
- DAXX (death domain associated protein)
- DNAJA3 (DnaJ heat shock protein family (Hsp40) member A3)
- FAIM (Fas apoptotic inhibitory molecule)
- GINS2 (GINS complex subunit 2)
- ERG (ETS transcription factor ERG)
- IVNS1ABP (influenza virus NS1A binding protein)
- IARS2 (isoleucyl-tRNA synthetase 2, mitochondrial)
